Organism: Homo sapiens
Source: CM4AI KOLF21J CRISPRi Gene Perturbation Atlas, Harmonizome

Up-regulated genes (229):
ABCB11, ACOT9, ADIRF, ADRB3, AGXT2, ALG12, ALKBH5, ALLC, ALOXE3, ANAPC11, ANKRD49, APOBEC1, AQP7, ARHGAP36, ASAH2, ASGR2, ATP2A3, ATP2B3, AVPR2, AWAT2, BBS2, BPIFC, C16orf78, C21orf91, C3AR1,
C9orf50, CACNG1, CBY2, CCDC197, CCN5, CCR3, CCR4, CD226, CD27, CD80, CFAP206, CH25H, CHRFAM7A, CLDN22, CLDN23, CNNM3, CNTNAP4, COL8A2, CPLX3, CPS1, CRYBA1, CRYGN, CSF1R, CSNK2A2IP, CSPP1,
CTRB1, CTSS, CX3CL1, CXCL16, CXCR2, CXCR6, CYBB, DAPL1, DMRTC1B, DNAJB13, DNAJC5B, DNPH1, DOT1L, EDDM3A, EGR3, ETV3L, EXOC1L, FAM107A, FGF8, GAL3ST2, GARIN1A, GBP6, GCGR, GIPC3, GJB1,
GJD2, GLRA1, GLT6D1, GNAT3, GPAT2, GPBAR1, GPR150, GPR52, H2AC1, HBA2, HEATR5A, HGD, HIC1, HIF1AN, HNRNPD, HRG, HSPE1, INTS9, ISL1, KAZALD1, KCNE4, KHDC1L, KHDC3L, KL, KLHL24,
KLK11, KLK5, KRT17, LAPTM4A, LCNL1, LOC124900467, LRIG3, LRRC10B, LYZ, MAGEB1, MAP3K7CL, MARCHF10, MBOAT4, METRN, MFAP4, MGARP, MIF, MPP4, MS4A12, MUC1, MUCL1, MYO7B, MZT1, NCBP2AS2, NCKAP1L,
NIM1K, NPR3, NRG1, NTAQ1, NUBP1, NUDT5, OCEL1, OR1D2, OR2AJ1, OR51I2, OR6A2, OR7D2, OVOL3, PA2G4, PCARE, PCDHA2, PDE7B, PDZRN4, PEAK3, PEAR1, PIK3CA, PIK3R5, PLCL1, PLCL2, PLPPR2,
PRM1, PRR18, PRSS57, PSMB10, PTPN20, PTPRH, RAB19, RAB3B, RAP1GDS1, RASSF10, RBBP9, RBIS, RD3, RELN, RFWD3, RFX6, RIIAD1, RIOX1, RP1, RPS3A, RPS6KA2, RSPH4A, SAAL1, SAMD5, SAP18,
SAT1, SBNO1, SCARF2, SERHL2, SERPINA11, SGMS2, SHOX2, SKOR1, SLC10A5, SLC22A7, SLC26A9, SLC35G6, SLC39A12, SLC5A7, SLC6A20, SLC6A7, SLITRK1, SMIM35, SOWAHC, SPMIP11, SPOCK2, SPRYD4, SSTR1, STT3B, SUSD2,
TAF9B, TAS2R3, TCN1, TDO2, THAP2, TLR1, TMEM215, TMEM233, TMEM255A, TMEM52B, TNFRSF13B, TPPP3, TRIM31, TSPAN18, TSPO2, TTI2, UBE2J1, UMODL1, UNC13C, UTS2R, WDR20, WDR72, WFDC6, WFDC9, ZC3H11B,
ZNF280A, ZNF728, ZNF740, ZNF804A

Silenced gene: RWDD3
